Organism: Homo sapiens
Source: Enrichr library LINCS L1000 Chem Pert
Set type: genes differentially expressed after treatment with a drug or compound
Resource: https://clue.io/

Up-regulated or higher (78):
FDFT1, DHCR24, TPSB2, CD74, CTSK, ASPN, TMEM158, TMT1A, SPRY1, GPNMB, TYROBP, PPL, SLC43A3, DUSP6, MLPH, TGIF1, LAPTM5, CAPG, CEACAM6, RCBTB2, ZNF91, NT5E, SERPINF1, ATP6V1E1, RHOV,
CYB561, RTN2, NSDHL, VAT1, ATP9A, NOTCH1, SLC16A6, IFI16, INSIG1, CES2, LMO3, LDLR, ANGPTL2, CAMK2N1, NR4A2, CD9, EVI2A, RGS2, AZGP1, HLA-DPA1, ARL4C, TPSAB1, CFB, SQSTM1, IRS2,
SCD, CD55, ACAT2, RARRES2, CLN3, CXADR, FCGRT, HSD17B11, CHI3L1, RAB38, NPC1, ARMCX1, PDP1, ELOVL6, MAFB, AKR1C1, MMP9, FDPS, FRY, SPRY2, GSTZ1, CEBPB, PLAAT4, SPP1, EPHX1,
GLRX, FADS2, ETV1

Down-regulated or lower (84):
ADAM12, ADAM19, ADM, AKAP12, ALDH1A1, AQP3, ASNS, BNIP3, BTBD3, C1QBP, CADM1, CALD1, CDH2, COL4A1, COL5A1, CSRP1, CXCL12, DACT1, DDHD2, DKK1, EGF, EIF5A, EPHB2, FABP5, FGFR4,
FKBP14, FOLR1, GADD45B, GALNT2, GATM, GLIPR1, GOLGA8A, GSTM3, HAPLN1, HOXC6, HS3ST1, IGFBP3, IGFBP5, KLF10, KRT10, LAMC1, LMCD1, LOX, LOXL1, MAGEA3, MAGEA6, MARCKS, MARCKSL1, MATN2, MLLT11,
MTHFD2, MYCBP, NEDD9, NEK7, NPR3, NUP98, ODC1, P4HA2, PALLD, PDGFA, PFKP, PLAGL1, PLOD2, PRSS23, PTHLH, PYCR1, RCAN1, RRS1, SDC2, SEPTIN11, SERPINE1, SKIC8, SLC2A1, SLC39A14, SRSF9,
TFF1, TGFBI, TMED9, TMEM47, TPM1, TUFT1, UCHL1, UCK2, YWHAE

Gene list: LJP005 HA1E 24H-crizotinib-10
